Organism: Homo sapiens
Source: Enrichr library LINCS L1000 Chem Pert
Set type: genes differentially expressed after treatment with a drug or compound
Resource: https://clue.io/

Up-regulated or higher (181):
P4HA2, JPT2, DYSF, EI24, ARID5B, HEG1, CA14, FOXE3, C11orf71, FAM149B1, ATXN10, SYK, CD44, UTP14A, HIC2, COQ8A, INKA2, MAMLD1, ARHGAP35, FRY, ARIH1, HDAC6, CCDC6, AURKA, ITGB3BP,
DGKA, FAM153A, TM9SF1, CENPF, RHOV, PRKAR1B, NUS1P3, GPR107, HTATSF1, HDC, CNOT4, TCF3, ART1, APOC1, GPC1, C1orf116, CLDN7, FDFT1, CCDC59, XPNPEP2, PPP1R17, HSF1, CALU, EN1, CCND2,
LINC00472, GALNS, TCERG1, CYB561, BCL7C, ANXA4, EPHA3, FGF6, GGCX, GZMA, MYRF, ADRA2A, ATAD3A, ACTN1, HOXD1, TP53BP1, AQP1, REG1CP, DMXL2, PRR7, GIN1, CEP164, PWP1, FZD8, CACNG4,
CYLD, GPSM3, UBQLN2, DDX17, HLF, CA4, DTNA, OXA1L, DKK3, BECN1, NR1H2, ADORA1, IL13RA1, CEP104, PRCP, CHD8, BAIAP2, HCFC2, AIFM1, GHRHR, CACNG5, GREB1, ZNF512B, FGF5, GUF1,
DDAH2, ANKRD17, FLOT1, DR1, CYP3A7, ANGPTL2, NOS3, HAVCR1, BAP1, AASS, DGCR11, PID1, CAT, RAC2, HNF4G, DBH, CYSLTR2, AMDHD2, F7, IL1R1, CGGBP1, CYP4A11, GARRE1, FGA, XPO7,
GLRA3, PSMA7, CDK1, DPYD, VAPB, GM2A, BEX4, DYRK2, KIF5C, ADAMTS7, LPCAT4, OGFRL1, CDADC1, LAP3, ANKRD10, FAM174C, ELF5, ST14, ATP6V1C1, BAHCC1, PHKB, KLHDC8A, MAPKAPK5-AS1, ABCG4, NFIB,
CSNK2A1, H2BC4, SLC35A1, CCL25, DSCR4, IPO13, PGM5, CREB1, LIPA, RAD9A, COMMD10, HOPX, MFF, DNAJC2, RAD50, DNAAF2, SZRD1, ATP2B1, CARMIL1, ERAP1, HFE, TMCO1, ODR4, KLHL21, B9D2,
TAF1A, NDUFA13, TRIM13, KCNK1, HOMER2, B4GALT1

Down-regulated or lower (124):
- ABHD6 (abhydrolase domain containing 6, acylglycerol lipase)
- ACAA1 (acetyl-CoA acyltransferase 1)
- ACKR1 (atypical chemokine receptor 1 (Duffy blood group))
- ADAMTS2 (ADAM metallopeptidase with thrombospondin type 1 motif 2)
- AFF1 (ALF transcription elongation factor 1)
- AJAP1 (adherens junctions associated protein 1)
- AKR1C3 (aldo-keto reductase family 1 member C3)
- ALDOA (aldolase, fructose-bisphosphate A)
- ALDOB (aldolase, fructose-bisphosphate B)
- AMZ2 (archaelysin family metallopeptidase 2)
- APOA1 (apolipoprotein A1)
- ASB8 (ankyrin repeat and SOCS box containing 8)
- ATP6V0A1 (ATPase H+ transporting V0 subunit a1)
- ATP9A (ATPase phospholipid transporting 9A)
- ATRN (attractin)
- BABAM2 (BRISC and BRCA1 A complex member 2)
- BCKDHB (branched chain keto acid dehydrogenase E1 subunit beta)
- BDH1 (3-hydroxybutyrate dehydrogenase 1)
- BMAL1 (basic helix-loop-helix ARNT like 1)
- BTF3P11 (basic transcription factor 3 pseudogene 11)
- C11orf58 (chromosome 11 open reading frame 58)
- C2orf68 (chromosome 2 open reading frame 68)
- CACFD1 (calcium channel flower domain containing 1)
- CALR (calreticulin)
- CAPN9 (calpain 9)
- CASK (calcium/calmodulin dependent serine protein kinase)
- CCDC85C (coiled-coil domain containing 85C)
- CCN1 (cellular communication network factor 1)
- CDC14A (cell division cycle 14A)
- CENPC (centromere protein C)
- CLIC1 (CLIC family member 1)
- CLOCK (clock circadian regulator)
- CLTA (clathrin light chain A)
- CLTCL1 (clathrin heavy chain like 1)
- CMKLR1 (chemerin chemokine-like receptor 1)
- COL4A3 (collagen type IV alpha 3 chain)
- COPB2 (coat protein complex I subunit beta 2)
- COPZ1 (coat protein complex I subunit zeta 1)
- CPD (carboxypeptidase D)
- CPSF7 (cleavage and polyadenylation specific factor 7)
- CR2 (complement C3d receptor 2)
- CRISP3 (cysteine rich secretory protein 3)
- CRK (CRK proto-oncogene, adaptor protein)
- CROCC (ciliary rootlet coiled-coil, rootletin)
- CRYBB1 (crystallin beta B1)
- CSF2RA (colony stimulating factor 2 receptor subunit alpha)
- CTSD (cathepsin D)
- CYP1A1 (cytochrome P450 family 1 subfamily A member 1)
- CYP2A6 (cytochrome P450 family 2 subfamily A member 6)
- DBR1 (debranching RNA lariats 1)
- DCSTAMP (dendrocyte expressed seven transmembrane protein)
- DECR2 (2,4-dienoyl-CoA reductase 2)
- DENND3 (DENN domain containing 3)
- DIAPH1 (diaphanous related formin 1)
- DKC1 (dyskerin pseudouridine synthase 1)
- DNAJB1 (DnaJ heat shock protein family (Hsp40) member B1)
- DNAJC7 (DnaJ heat shock protein family (Hsp40) member C7)
- DOC2B (double C2 domain beta)
- DOCK6 (dedicator of cytokinesis 6)
- DPT (dermatopontin)
- DVL1 (dishevelled segment polarity protein 1)
- EID1 (EP300 interacting inhibitor of differentiation 1)
- EIF3J (eukaryotic translation initiation factor 3 subunit J)
- ELP5 (elongator acetyltransferase complex subunit 5)
- EML3 (EMAP like 3)
- EPHA3 (EPH receptor A3)
- EZR (ezrin)
- FAM135A (family with sequence similarity 135 member A)
- FAM174B (family with sequence similarity 174 member B)
- FAM182B (family with sequence similarity 182 member B)
- FOXM1 (forkhead box M1)
- GABRR2 (gamma-aminobutyric acid type A receptor subunit rho2)
- GFI1B (growth factor independent 1B transcriptional repressor)
- GOSR2 (golgi SNAP receptor complex member 2)
- GTF2IRD1 (GTF2I repeat domain containing 1)
- GTF3A (general transcription factor IIIA)
- H2BC8 (H2B clustered histone 8)
- HFE (homeostatic iron regulator)
- HLTF (helicase like transcription factor)
- HMG20B (high mobility group 20B)
- HOXD10 (homeobox D10)
- HSP90B1 (heat shock protein 90 beta family member 1)
- HSPH1 (heat shock protein family H (Hsp110) member 1)
- IFT122 (intraflagellar transport 122)
- IGF2R (insulin like growth factor 2 receptor)
- IGFALS (insulin like growth factor binding protein acid labile subunit)
- IGHM (immunoglobulin heavy constant mu)
- ITCH (itchy E3 ubiquitin protein ligase)
- ITGB3 (integrin subunit beta 3)
- KANSL1L (KAT8 regulatory NSL complex subunit 1 like)
- KERA (keratocan)
- KPLCE (KPRP N-terminal and LCE C-terminal like protein)
- LHX1 (LIM homeobox 1)
- LIMK2 (LIM domain kinase 2)
- LINC00574 (long independently transcribed non-coding RNA 574)
- LINC01565 (long independently transcribed non-coding RNA 1565)
- MACF1 (microtubule actin crosslinking factor 1)
- MELK (maternal embryonic leucine zipper kinase)
- NALF2 (NALCN channel auxiliary factor 2)
- NGRN (neugrin, neurite outgrowth associated)
- NUMA1 (nuclear mitotic apparatus protein 1)
- OGT (O-linked N-acetylglucosamine (GlcNAc) transferase)
- OSER1 (oxidative stress responsive serine rich 1)
- PCNX4 (pecanex 4)
- PDE4DIP (phosphodiesterase 4D interacting protein)
- PDLIM1 (PDZ and LIM domain 1)
- PLEKHM1 (pleckstrin homology and RUN domain containing M1)
- PLPP1 (phospholipid phosphatase 1)
- POU4F3 (POU class 4 homeobox 3)
- PPP1R7 (protein phosphatase 1 regulatory subunit 7)
- PRPF18 (pre-mRNA processing factor 18)
- PSG3 (pregnancy specific beta-1-glycoprotein 3)
- PTK2 (protein tyrosine kinase 2)
- PTPN21 (protein tyrosine phosphatase non-receptor type 21)
- RFX5 (regulatory factor X5)
- RPL39L (ribosomal protein L39 like)
- STAT5B (signal transducer and activator of transcription 5B)
- TNFAIP8 (TNF alpha induced protein 8)
- TPD52L2 (TPD52 like 2)
- TSPAN3 (tetraspanin 3)
- USP14 (ubiquitin specific peptidase 14)
- VCAN (versican)
- WNT7A (Wnt family member 7A)
- WSB2 (WD repeat and SOCS box containing 2)

Gene set: CPC007 HT29 6H-emetine hydrochloride-10.0
